Gene set: LJP006 HS578T 24H-radicicol-1.11
Species: Homo sapiens
Database: Enrichr library LINCS L1000 Chem Pert
Set type: genes differentially expressed after treatment with a drug or compound
Resource: https://clue.io/

Up-regulated or higher (86):
- APOL1 (apolipoprotein L1)
- PIK3R3 (phosphoinositide-3-kinase regulatory subunit 3)
- FZD10 (frizzled class receptor 10)
- PAK4 (p21 (RAC1) activated kinase 4)
- HSPA8 (heat shock protein family A (Hsp70) member 8)
- TGFA (transforming growth factor alpha)
- STC1 (stanniocalcin 1)
- CDK19 (cyclin dependent kinase 19)
- PCBD1 (pterin-4 alpha-carbinolamine dehydratase 1)
- SPR (sepiapterin reductase)
- BID (BH3 interacting domain death agonist)
- CHN1 (chimerin 1)
- EPAS1 (endothelial PAS domain protein 1)
- AURKA (aurora kinase A)
- CCL20 (C-C motif chemokine ligand 20)
- RFX5 (regulatory factor X5)
- MMP9 (matrix metallopeptidase 9)
- NME4 (NME/NM23 nucleoside diphosphate kinase 4)
- IDO1 (indoleamine 2,3-dioxygenase 1)
- IGLV2-23 (immunoglobulin lambda variable 2-23)
- HSPH1 (heat shock protein family H (Hsp110) member 1)
- GZMK (granzyme K)
- TGM2 (transglutaminase 2)
- TSPAN13 (tetraspanin 13)
- ITM2C (integral membrane protein 2C)
- GZMA (granzyme A)
- DENND1B (DENN domain containing 1B)
- IGKV3-20 (immunoglobulin kappa variable 3-20)
- IGKV1-5 (immunoglobulin kappa variable 1-5)
- MSMB (microseminoprotein beta)
- KDELR2 (KDEL endoplasmic reticulum protein retention receptor 2)
- MAOA (monoamine oxidase A)
- COBL (cordon-bleu WH2 repeat protein)
- IGHM (immunoglobulin heavy constant mu)
- ABCC4 (ATP binding cassette subfamily C member 4 (PEL blood group))
- MAGEA12 (MAGE family member A12)
- HMG20B (high mobility group 20B)
- IGKV4-1 (immunoglobulin kappa variable 4-1)
- AFF1 (ALF transcription elongation factor 1)
- COL9A2 (collagen type IX alpha 2 chain)
- NOTCH3 (notch receptor 3)
- ASS1 (argininosuccinate synthase 1)
- CXCL13 (C-X-C motif chemokine ligand 13)
- CKS2 (CDC28 protein kinase regulatory subunit 2)
- GPRC5A (G protein-coupled receptor class C group 5 member A)
- NXN (nucleoredoxin)
- TPM4 (tropomyosin 4)
- MKNK2 (MAPK interacting serine/threonine kinase 2)
- SLC2A1 (solute carrier family 2 member 1)
- TACSTD2 (tumor associated calcium signal transducer 2)
- CA12 (carbonic anhydrase 12)
- FXR1 (FMR1 autosomal homolog 1)
- IL7R (interleukin 7 receptor)
- HSPD1 (heat shock protein family D (Hsp60) member 1)
- IGLJ3 (immunoglobulin lambda joining 3)
- BBX (BBX high mobility group box domain containing)
- CCNG1 (cyclin G1)
- GNAQ (G protein subunit alpha q)
- SPINK1 (serine peptidase inhibitor Kazal type 1)
- MOB1A (MOB kinase activator 1A)
- FOXD1 (forkhead box D1)
- TRIM2 (tripartite motif containing 2)
- MT1F (metallothionein 1F)
- PRKCH (protein kinase C eta)
- MAGEA6 (MAGE family member A6)
- CTSH (cathepsin H)
- CTSZ (cathepsin Z)
- CENPE (centromere protein E)
- IGHD (immunoglobulin heavy constant delta)
- NEDD4L (NEDD4 like E3 ubiquitin protein ligase)
- NDRG1 (N-myc downstream regulated 1)
- KDM4B (lysine demethylase 4B)
- MAGEA3 (MAGE family member A3)
- DNAJB6 (DnaJ heat shock protein family (Hsp40) member B6)
- PLK1 (polo like kinase 1)
- ATF5 (activating transcription factor 5)
- GAS6 (growth arrest specific 6)
- RPL28 (ribosomal protein L28)
- SLC5A3 (solute carrier family 5 member 3)
- FBP1 (fructose-bisphosphatase 1)
- THSD7A (thrombospondin type 1 domain containing 7A)
- KIF20A (kinesin family member 20A)
- H2BC8 (H2B clustered histone 8)
- COL4A5 (collagen type IV alpha 5 chain)
- LDHB (lactate dehydrogenase B)
- OLA1 (Obg like ATPase 1)

Down-regulated or lower (106):
- ABLIM1 (actin binding LIM protein 1)
- ACTA2 (actin alpha 2, smooth muscle)
- ADIPOQ (adiponectin, C1Q and collagen domain containing)
- ALDH1A1 (aldehyde dehydrogenase 1 family member A1)
- ALOX5 (arachidonate 5-lipoxygenase)
- AMDHD2 (amidohydrolase domain containing 2)
- AMIGO2 (adhesion molecule with Ig like domain 2)
- APOD (apolipoprotein D)
- BAALC (BAALC binder of MAP3K1 and KLF4)
- C1QTNF3 (C1q and TNF related 3)
- CALML5 (calmodulin like 5)
- CD24 (CD24 molecule)
- CD36 (CD36 molecule (CD36 blood group))
- CEP15 (centrosomal protein 15)
- CHGB (chromogranin B)
- CILP (cartilage intermediate layer protein)
- CIRBP (cold inducible RNA binding protein)
- CLEC2B (C-type lectin domain family 2 member B)
- COL11A1 (collagen type XI alpha 1 chain)
- COMP (cartilage oligomeric matrix protein)
- CRYAB (crystallin alpha B)
- CTSA (cathepsin A)
- CXCL12 (C-X-C motif chemokine ligand 12)
- CYP1B1 (cytochrome P450 family 1 subfamily B member 1)
- DCK (deoxycytidine kinase)
- DDX17 (DEAD-box helicase 17)
- DHRS2 (dehydrogenase/reductase 2)
- DUSP22 (dual specificity phosphatase 22)
- EGFR (epidermal growth factor receptor)
- EGR3 (early growth response 3)
- EIF5A (eukaryotic translation initiation factor 5A)
- EMP1 (epithelial membrane protein 1)
- ENPP1 (ectonucleotide pyrophosphatase/phosphodiesterase 1)
- EREG (epiregulin)
- ETV1 (ETS variant transcription factor 1)
- F2RL1 (F2R like trypsin receptor 1)
- FABP4 (fatty acid binding protein 4)
- FABP5 (fatty acid binding protein 5)
- FAM3C (FAM3 metabolism regulating signaling molecule C)
- GATA6 (GATA binding protein 6)
- GATM (glycine amidinotransferase)
- GEM (GTP binding protein overexpressed in skeletal muscle)
- GFOD1 (Gfo/Idh/MocA-like oxidoreductase domain containing 1)
- GJA1 (gap junction protein alpha 1)
- GREM1 (gremlin 1, DAN family BMP antagonist)
- GSTA4 (glutathione S-transferase alpha 4)
- GULP1 (GULP PTB domain containing engulfment adaptor 1)
- HMGA2 (high mobility group AT-hook 2)
- ID4 (inhibitor of DNA binding 4)
- IFI44L (interferon induced protein 44 like)
- IFIT1 (interferon induced protein with tetratricopeptide repeats 1)
- IL1R1 (interleukin 1 receptor type 1)
- INHBA (inhibin subunit beta A)
- INSIG1 (insulin induced gene 1)
- KIAA0485
- KLF4 (KLF transcription factor 4)
- KRT1 (keratin 1)
- KRT14 (keratin 14)
- KRT6B (keratin 6B)
- LIF (LIF interleukin 6 family cytokine)
- LIG1 (DNA ligase 1)
- LIPA (lipase A, lysosomal acid type)
- LSP1 (lymphocyte specific protein 1)
- MAN1A1 (mannosidase alpha class 1A member 1)
- MCM4 (minichromosome maintenance complex component 4)
- MCM5 (minichromosome maintenance complex component 5)
- MMP7 (matrix metallopeptidase 7)
- MTSS1 (MTSS I-BAR domain containing 1)
- PAN2 (poly(A) specific ribonuclease subunit PAN2)
- PAPSS2 (3'-phosphoadenosine 5'-phosphosulfate synthase 2)
- PCNA (proliferating cell nuclear antigen)
- PDGFD (platelet derived growth factor D)
- PEG10 (paternally expressed 10)
- PHLDA1 (pleckstrin homology like domain family A member 1)
- PIK3R1 (phosphoinositide-3-kinase regulatory subunit 1)
- PLIN1 (perilipin 1)
- PNP (purine nucleoside phosphorylase)
- PRIM1 (DNA primase subunit 1)
- PRPF4 (pre-mRNA splicing tri-snRNP complex factor PRPF4)
- PTGIS (prostaglandin I2 synthase)
- RARRES2 (retinoic acid receptor responder 2)
- RFC2 (replication factor C subunit 2)
- RPL10 (ribosomal protein L10)
- RRAGD (Ras related GTP binding D)
- S100A2 (S100 calcium binding protein A2)
- SERPINE2 (serpin family E member 2)
- SFN (stratifin)
- SLC5A6 (solute carrier family 5 member 6)
- SOAT1 (sterol O-acyltransferase 1)
- SOX9 (SRY-box transcription factor 9)
- SRD5A1 (steroid 5 alpha-reductase 1)
- SRM (spermidine synthase)
- SST (somatostatin)
- SULF1 (sulfatase 1)
- SYBU (syntabulin)
- TFAP2B (transcription factor AP-2 beta)
- TFPI2 (tissue factor pathway inhibitor 2)
- THBS1 (thrombospondin 1)
- THBS2 (thrombospondin 2)
- TIMP4 (TIMP metallopeptidase inhibitor 4)
- TIPARP (TCDD inducible poly(ADP-ribose) polymerase)
- TNFAIP6 (TNF alpha induced protein 6)
- TPP1 (tripeptidyl peptidase 1)
- USP1 (ubiquitin specific peptidase 1)
- VTCN1 (V-set domain containing T cell activation inhibitor 1)
- ZDHHC6 (zDHHC palmitoyltransferase 6)
